CPC017 A375 6H-isoflupredone acetate-10.0
Homo sapiens, Enrichr library LINCS L1000 Chem Pert

Set type: genes differentially expressed after treatment with a drug or compound
Resource: https://clue.io/

Up-regulated or higher (33):
- ABCG1 (ATP binding cassette subfamily G member 1)
- ABHD5 (abhydrolase domain containing 5, lysophosphatidic acid acyltransferase)
- ADH5 (alcohol dehydrogenase 5 (class III), chi polypeptide)
- ALDOB (aldolase, fructose-bisphosphate B)
- ANO10 (anoctamin 10)
- APOOL (apolipoprotein O like)
- ARHGAP33 (Rho GTPase activating protein 33)
- BCL2 (BCL2 apoptosis regulator)
- CD33 (CD33 molecule)
- CD7 (CD7 molecule)
- CD8B (CD8 subunit beta)
- DDR1 (discoidin domain receptor tyrosine kinase 1)
- DENR (density regulated re-initiation and release factor)
- DHRS12 (dehydrogenase/reductase 12)
- DNAH3 (dynein axonemal heavy chain 3)
- EBP (EBP cholestenol delta-isomerase)
- ELK1 (ETS transcription factor ELK1)
- EN1 (engrailed homeobox 1)
- FUBP1 (far upstream element binding protein 1)
- GPRASP3 (G protein-coupled receptor associated sorting protein family member 3)
- HSPH1 (heat shock protein family H (Hsp110) member 1)
- IGF1R (insulin like growth factor 1 receptor)
- IGHM (immunoglobulin heavy constant mu)
- JUN (Jun proto-oncogene, AP-1 transcription factor subunit)
- LIN7A (lin-7 cell polarity scaffold A)
- MAPKBP1 (mitogen-activated protein kinase binding protein 1)
- NXT1 (nuclear transport factor 2 like export factor 1)
- PCM1 (pericentriolar material 1)
- PGAM1 (phosphoglycerate mutase 1)
- URI1 (URI1 prefoldin like chaperone)
- ZNF287 (zinc finger protein 287)
- ZNF329 (zinc finger protein 329)
- ZNF586 (zinc finger protein 586)

Down-regulated or lower (46):
ACTL7A, AGL, AGRN, AHSA1, AHSG, AIF1, ALX3, APMAP, ARHGAP28, ATXN1, BEX4, C1orf56, C6orf62, CARMIL1, CAT, CDH17, CDKN2D, CENPS, CUL9, DTX2, EPS15, EPS8, EPS8L2, FGA, HMOX1,
HSPG2, ITGB3, ITSN1, KAT7, KCNJ12, KCNK5, MPP3, NPBWR2, NR0B1, NR0B2, NR2F6, NR3C1, OR1D2, PMP22, PMPCA, PRAF2, RAB11FIP2, RNASEH2A, SOX11, ST3GAL6, TMEM161A
